# BRD-A19037878_trichostatin A_PL21_6.0_h_10.0_um

Organism: Homo sapiens
Source: Harmonizome dataset LINCS L1000 CMAP Signatures of Differentially Expressed Genes for Small Molecules
Set type: small molecule perturbation
Association: gene-small molecule associations by differential expression of gene following small molecule perturbation
Measurement: gene expression by L1000 assay

Increased expression (116):
- 1060P11.3
- AAMDC (adipogenesis associated Mth938 domain containing)
- ABCD3 (ATP binding cassette subfamily D member 3)
- ACOT7 (acyl-CoA thioesterase 7)
- ACSL3 (acyl-CoA synthetase long chain family member 3)
- ALDH3B2 (aldehyde dehydrogenase 3 family member B2)
- ALDOC (aldolase, fructose-bisphosphate C)
- AMDHD2 (amidohydrolase domain containing 2)
- ARL3 (ARF like GTPase 3)
- ASMTL (acetylserotonin O-methyltransferase like)
- ATG2A (autophagy related 2A)
- BBOX1 (gamma-butyrobetaine hydroxylase 1)
- BNIP3L (BCL2 interacting protein 3 like)
- BPHL (biphenyl hydrolase like)
- CCNG2 (cyclin G2)
- CD59 (CD59 molecule (CD59 blood group))
- CHAC1 (ChaC glutathione specific gamma-glutamylcyclotransferase 1)
- CHI3L1 (chitinase 3 like 1)
- CLDN10 (claudin 10)
- CPNE3 (copine 3)
- CSRP1 (cysteine and glycine rich protein 1)
- CTSZ (cathepsin Z)
- CXCL5 (C-X-C motif chemokine ligand 5)
- CYB5R1 (cytochrome b5 reductase 1)
- CYP26B1 (cytochrome P450 family 26 subfamily B member 1)
- DDAH2 (DDAH family member 2, ADMA-independent)
- DHRS2 (dehydrogenase/reductase 2)
- DYNLT1 (dynein light chain Tctex-type 1)
- ETV5 (ETS variant transcription factor 5)
- EZR (ezrin)
- FABP7 (fatty acid binding protein 7)
- FBLN5 (fibulin 5)
- FGFR3 (fibroblast growth factor receptor 3)
- FKBP1B (FKBP prolyl isomerase 1B)
- FTH1 (ferritin heavy chain 1)
- G6PD (glucose-6-phosphate dehydrogenase)
- GALE (UDP-galactose-4-epimerase)
- GAS6 (growth arrest specific 6)
- GLRX (glutaredoxin)
- GM2A (ganglioside GM2 activator)
- GOLGB1 (golgin B1)
- H1-2 (H1.2 linker histone, cluster member)
- H2BC5 (H2B clustered histone 5)
- HCAR3 (hydroxycarboxylic acid receptor 3)
- HES1 (hes family bHLH transcription factor 1)
- HMG20B (high mobility group 20B)
- HMGCS1 (3-hydroxy-3-methylglutaryl-CoA synthase 1)
- HOOK2 (hook microtubule tethering protein 2)
- HSPA1A (heat shock protein family A (Hsp70) member 1A)
- IDI1 (isopentenyl-diphosphate delta isomerase 1)
- IGFBP4 (insulin like growth factor binding protein 4)
- IGFBP5 (insulin like growth factor binding protein 5)
- IL1R2 (interleukin 1 receptor type 2)
- IRF7 (interferon regulatory factor 7)
- JPT1 (Jupiter microtubule associated homolog 1)
- KCTD5 (potassium channel tetramerization domain containing 5)
- KIFAP3 (kinesin associated protein 3)
- KLK11 (kallikrein related peptidase 11)
- MALL (mal, T cell differentiation protein like)
- MAPT (microtubule associated protein tau)
- MCOLN1 (mucolipin TRP cation channel 1)
- MGLL (monoglyceride lipase)
- MMP12 (matrix metallopeptidase 12)
- MPZL1 (myelin protein zero like 1)
- MSMO1 (methylsterol monooxygenase 1)
- MT1X (metallothionein 1X)
- MTUS1 (microtubule associated scaffold protein 1)
- MUC5B (mucin 5B, oligomeric mucus/gel-forming)
- MVP (major vault protein)
- NEB (nebulin)
- NEU1 (neuraminidase 1)
- NLRP2 (NLR family pyrin domain containing 2)
- NOSIP (nitric oxide synthase interacting protein)
- NPTX2 (neuronal pentraxin 2)
- NQO2 (N-ribosyldihydronicotinamide:quinone dehydrogenase 2)
- NRCAM (neuronal cell adhesion molecule)
- OAT (ornithine aminotransferase)
- PAPSS2 (3'-phosphoadenosine 5'-phosphosulfate synthase 2)
- PBXIP1 (PBX homeobox interacting protein 1)
- PCSK1N (proprotein convertase subtilisin/kexin type 1 inhibitor)
- PEG10 (paternally expressed 10)
- PFKM (phosphofructokinase, muscle)
- PGGHG (protein-glucosylgalactosylhydroxylysine glucosidase)
- PLA2G15 (phospholipase A2 group XV)
- PMAIP1 (phorbol-12-myristate-13-acetate-induced protein 1)
- POLB (DNA polymerase beta)
- POLR2L (RNA polymerase II, I and III subunit L)
- PRAF2 (PRA1 domain family member 2)
- PRKACA (protein kinase cAMP-activated catalytic subunit alpha)
- PRKAR2B (protein kinase cAMP-dependent type II regulatory subunit beta)
- PRSS3 (serine protease 3)
- PTPN1 (protein tyrosine phosphatase non-receptor type 1)
- RAB11FIP1 (RAB11 family interacting protein 1)
- RABAC1 (Rab acceptor 1)
- RAD9A (RAD9 checkpoint clamp component A)
- RGS2 (regulator of G protein signaling 2)
- S100A9 (S100 calcium binding protein A9)
- SCGB1D2 (secretoglobin family 1D member 2)
- SCGB2A2 (secretoglobin family 2A member 2)
- SLC1A1 (solute carrier family 1 member 1)
- SLC46A3 (solute carrier family 46 member 3)
- SLC6A8 (solute carrier family 6 member 8)
- SLC9A6 (solute carrier family 9 member A6)
- SMYD3 (SET and MYND domain containing 3)
- SPINK2 (serine peptidase inhibitor Kazal type 2)
- SRD5A1 (steroid 5 alpha-reductase 1)
- SRPX (sushi repeat containing protein X-linked)
- ST13 (ST13 Hsp70 interacting protein)
- TFF3 (trefoil factor 3)
- TIPARP (TCDD inducible poly(ADP-ribose) polymerase)
- TMEM41B (transmembrane protein 41B)
- TOB1 (transducer of ERBB2, 1)
- TSPAN13 (tetraspanin 13)
- TUBB2A (tubulin beta 2A class IIa)
- TUBB2B (tubulin beta 2B class IIb)
- VAMP3 (vesicle associated membrane protein 3)

Decreased expression (125):
ABCE1, ACSL5, ACTN1, ADI1, AHSG, AKAP8, ALB, ANP32A, ANP32B, ANXA1, APOA2, APOB, ARHGAP15, ARHGDIB, ARHGEF2, ARHGEF6, AZU1, BAZ1A, BCL11A, BCL2, BDH1, BEX1, CCL2, CDH3, CDKN1B,
CEBPD, CES1, CLEC11A, COCH, COMT, CSK, CST7, CTPS1, CTSC, CYP1B1, DACH1, DHRS7, DIAPH2, ECPAS, EIF4A1, EIF5A, ELANE, ELF1, ELOVL6, ENC1, EVI2B, GBE1, GLIPR1, GSAP, GUSBP3,
HMGB2, HNRNPD, HNRNPH1, IARS1, IGFBP7, ITGA4, KEAP1, LAMB1, LAMC1, LGR5, LIMS1, LMO2, LYZ, MAPKAPK3, MFSD1, MGST2, MMP9, MPO, MRPS30, MS4A3, MYB, MYC, NBN, NELL2, NETO2,
NFKBIA, NID1, NSMAF, NUP62, P4HTM, PDGFC, PHACTR2, PIEZO1, PIEZO2, PLAC8, PLEK, PLK1, PTN, PTPN6, RBMX, RCN1, RGS4, RGS5, RNASE2, RPL31, SDC2, SERPINA1, SERPINB2, SINHCAF, SLC39A8,
SLC7A1, SMAD3, SNRPE, SPARC, STAT6, SYK, TAF1D, TEX10, TF, TFPI2, TGFBI, THBS1, TLR4, TM4SF1, TMT1A, TNS3, TSEN2, TYMS, VEGFA, VGLL4, XBP1, XPOT, YBX3, YWHAE, ZFP36L2
